# GSE101537 Triallelic Mm Islet

Organism: Homo sapiens
Source: Enrichr library Diabetes Perturbations GEO 2022
Set type: genes differentially expressed in disease samples or models against controls
Resource: https://appyters.maayanlab.cloud/#/Gene_Expression_T2D_Signatures

Up-regulated or higher (191):
ABCC2, ACKR3, ADAM32, ADAMTS5, ADH7, ADORA1, AGXT2, ALDH1A1, AMBP, AMDHD1, ANG, ANGPTL1, ANKRD34C, ANKS4B, ANPEP, ANXA10, AOX1, APOD, APOF, AQP4, ASB11, AVPR1B, B4GALNT3, BCO1, BMPR1B,
C1QTNF3, C7, C8B, CACNA1G, CALCR, CAMP, CASQ2, CATSPER4, CBLN4, CBS, CCL28, CDH7, CDH9, CDHR2, CFAP44, CHODL, CHST9, CIB3, CLEC18A, CLEC3B, CNGB3, COL8A2, COMP, CPB2, CPLX3,
CRHR1, CRHR2, CRYM, CSN3, CTXN2, CXCL2, DAPL1, DCT, DDI2, DEFB1, DIO1, DLGAP1, DNAJC22, DOK7, DPP4, DPYS, EDN3, ELANE, EYA1, F13A1, F2, FAM135B, FBLN7, FMO2, FMO4,
FOSB, FSTL5, FXYD3, FXYD6, GABRA1, GAD1, GALNT18, GCGR, GFRA3, GLDC, GLRA1, GPA33, GPR119, GPR179, GSTM2, GSTM3, GYS2, HAPLN1, HMCN2, HOPX, HOXC10, HTRA3, IGF2, IGFBP6, INMT,
ITGBL1, KCNJ12, KCTD16, KRT80, LGALS12, LGI1, LINGO3, LRRC17, LRRTM4, LTF, LUZP2, LVRN, MATN2, MB, MEIKIN, MEP1A, MGAM, MLPH, MORC1, MSLN, MUC4, MYF5, MYH1, MYH4, MYL1,
MYO15B, MYOC, MYOG, NPNT, NR1I2, NYAP2, OGN, OLFM4, OTOF, PAX7, PDZRN4, PGM5, PI16, PIGR, PPP1R17, PPY, PRDM14, PRG4, PVALB, RAB17, RAB37, RAB3B, RAD51AP2, RBP2, RNASE4,
RTKN2, S100A8, S100A9, SACK1E, SERPINA7, SFRP2, SFTPD, SGCZ, SKAP1, SLC14A2, SLC17A4, SLC38A5, SLC5A9, SLC6A19, SPINK1, ST6GAL2, ST8SIA1, SULT1B1, SULT1C2, SYNPR, TAT, TDO2, TH, THBS4, TMED6,
TMIGD3, TMPRSS4, TNMD, TNNC2, TRPA1, TRPC5, TRPC7, TRPM5, TSPAN8, TTR, UBE2U, UGT1A1, UGT1A9, VIL1, WDR49, WIF1

Down-regulated or lower (133):
- ACAP1 (ArfGAP with coiled-coil, ankyrin repeat and PH domains 1)
- ADAMDEC1 (ADAM like decysin 1)
- ADGRB1 (adhesion G protein-coupled receptor B1)
- ASB2 (ankyrin repeat and SOCS box containing 2)
- B3GNT5 (UDP-GlcNAc:betaGal beta-1,3-N-acetylglucosaminyltransferase 5)
- BANK1 (B cell scaffold protein with ankyrin repeats 1)
- BARX1 (BARX homeobox 1)
- BDKRB1 (bradykinin receptor B1)
- BLK (BLK proto-oncogene, Src family tyrosine kinase)
- BTLA (B and T lymphocyte associated)
- CCR6 (C-C motif chemokine receptor 6)
- CCR7 (C-C motif chemokine receptor 7)
- CD19 (CD19 molecule)
- CD2 (CD2 molecule)
- CD37 (CD37 molecule)
- CD3E (CD3 epsilon subunit of T-cell receptor complex)
- CD3G (CD3 gamma subunit of T-cell receptor complex)
- CD4 (CD4 molecule)
- CD5 (CD5 molecule)
- CD5L (CD5 molecule like)
- CD6 (CD6 molecule)
- CD79B (CD79b molecule)
- CDH11 (cadherin 11)
- CDH6 (cadherin 6)
- CMTM8 (CKLF like MARVEL transmembrane domain containing 8)
- CR2 (complement C3d receptor 2)
- CSF2RB (colony stimulating factor 2 receptor subunit beta)
- CSMD1 (CUB and Sushi multiple domains 1)
- CTLA4 (cytotoxic T-lymphocyte associated protein 4)
- CXCL13 (C-X-C motif chemokine ligand 13)
- CXCL5 (C-X-C motif chemokine ligand 5)
- CXCL9 (C-X-C motif chemokine ligand 9)
- CXCR3 (C-X-C motif chemokine receptor 3)
- CYP1B1 (cytochrome P450 family 1 subfamily B member 1)
- DSC3 (desmocollin 3)
- ELAVL3 (ELAV like RNA binding protein 3)
- EVC2 (EvC ciliary complex subunit 2)
- FCMR (Fc mu receptor)
- FCRL1 (Fc receptor like 1)
- FCRLA (Fc receptor like A)
- FOXQ1 (forkhead box Q1)
- GABRP (gamma-aminobutyric acid type A receptor subunit pi)
- GIMAP7 (GTPase, IMAP family member 7)
- GJB3 (gap junction protein beta 3)
- GJB4 (gap junction protein beta 4)
- GPR174 (G protein-coupled receptor 174)
- GPR176 (G protein-coupled receptor 176)
- GPR18 (G protein-coupled receptor 18)
- GPR55 (G protein-coupled receptor 55)
- GREM1 (gremlin 1, DAN family BMP antagonist)
- GRP (gastrin releasing peptide)
- GZMB (granzyme B)
- HAVCR1 (hepatitis A virus cellular receptor 1)
- HEATR9 (HEAT repeat containing 9)
- HOXA3 (homeobox A3)
- ICOS (inducible T cell costimulator)
- IKZF1 (IKAROS family zinc finger 1)
- IL11 (interleukin 11)
- IL2RA (interleukin 2 receptor subunit alpha)
- IL2RB (interleukin 2 receptor subunit beta)
- IL9R (interleukin 9 receptor)
- IRF4 (interferon regulatory factor 4)
- JCHAIN (joining chain of multimeric IgA and IgM)
- KIF26B (kinesin family member 26B)
- KLRG1 (killer cell lectin like receptor G1)
- KRT17 (keratin 17)
- LHX8 (LIM homeobox 8)
- LTB (lymphotoxin beta)
- LY6D (lymphocyte antigen 6 family member D)
- MARCO (macrophage receptor with collagenous structure)
- MMP25 (matrix metallopeptidase 25)
- MMP7 (matrix metallopeptidase 7)
- MMP9 (matrix metallopeptidase 9)
- MS4A1 (membrane spanning 4-domains A1)
- MYB (MYB proto-oncogene, transcription factor)
- MYO1G (myosin IG)
- MZB1 (marginal zone B and B1 cell specific protein)
- NANP (N-acetylneuraminic acid phosphatase)
- NMNAT2 (nicotinamide nucleotide adenylyltransferase 2)
- NPY (neuropeptide Y)
- NRTN (neurturin)
- P2RY10 (P2Y receptor family member 10)
- PAX5 (paired box 5)
- PCDH7 (protocadherin 7)
- PCDHA5 (protocadherin alpha 5)
- PCDHB2 (protocadherin beta 2)
- PCDHB8 (protocadherin beta 8)
- PDCD1LG2 (programmed cell death 1 ligand 2)
- PGLYRP2 (peptidoglycan recognition protein 2)
- PGR (progesterone receptor)
- POU2AF1 (POU class 2 homeobox associating factor 1)
- POU3F1 (POU class 3 homeobox 1)
- PRND (prion like protein doppel)
- PTPRCAP (protein tyrosine phosphatase receptor type C associated protein)
- PYHIN1 (pyrin and HIN domain family member 1)
- RSPO3 (R-spondin 3)
- SELE (selectin E)
- SELL (selectin L)
- SH2D1A (SH2 domain containing 1A)
- SH2D2A (SH2 domain containing 2A)
- SH3GL3 (SH3 domain containing GRB2 like 3, endophilin A3)
- SHD (Src homology 2 domain containing transforming protein D)
- SHISA3 (shisa family member 3)
- SHISA7 (shisa family member 7)
- SLC14A1 (solute carrier family 14 member 1 (Kidd blood group))
- SLC38A1 (solute carrier family 38 member 1)
- SLC39A4 (solute carrier family 39 member 4)
- SLPI (secretory leukocyte peptidase inhibitor)
- SP110 (SP110 nuclear body protein)
- SP140 (SP140 nuclear body protein)
- SPEG (striated muscle enriched protein kinase)
- SPIB (Spi-B transcription factor)
- SPN (sialophorin)
- TCEAL6 (transcription elongation factor A like 6)
- TCF7 (transcription factor 7)
- TCHH (trichohyalin)
- TESPA1 (thymocyte expressed, positive selection associated 1)
- TIMD4 (T cell immunoglobulin and mucin domain containing 4)
- TNFRSF13B (TNF receptor superfamily member 13B)
- TNFRSF13C (TNF receptor superfamily member 13C)
- TNFSF11 (TNF superfamily member 11)
- TRAF1 (TNF receptor associated factor 1)
- TREML2 (triggering receptor expressed on myeloid cells like 2)
- TREML4 (triggering receptor expressed on myeloid cells like 4)
- UBD (ubiquitin like modifier D)
- VIP (vasoactive intestinal peptide)
- VTCN1 (V-set domain containing T cell activation inhibitor 1)
- WDFY4 (WDFY family member 4)
- WFDC2 (WAP four-disulfide core domain 2)
- WNT7B (Wnt family member 7B)
- WT1 (WT1 transcription factor)
- ZAP70 (zeta chain of T cell receptor associated protein kinase 70)
- ZXDA (zinc finger X-linked duplicated A)

Study: GSE101537
